LJP009 HEPG2 24H-BI-2536-10
Homo sapiens, Enrichr library LINCS L1000 Chem Pert

Set type: genes differentially expressed after treatment with a drug or compound
Resource: https://clue.io/

Up-regulated or higher (120):
ABCC3, ABHD4, ACACA, ACBD3, AGT, AKAP8L, ALDH3B1, AMIGO2, ANKRD11, ARHGEF2, ARMCX1, ASAH1, ASNS, ATF4, BAZ2B, CARS1, CBS, CCNB1IP1, CCNG2, CELF2, CERS6, CHIC2, CLTA, CTH, CTSL,
CYP51A1, DARS1, DDIT3, DDIT4, DDX3Y, DHCR24, DUSP10, EGR1, EIF4B, ELOVL6, ERBB3, FADS1, FASN, FOSL2, FOXO3, G6PD, GABARAPL1, GNE, GNG11, GOLGA8H, GPX2, GSDME, HMGCR, HMGCS1, IFRD1,
INPP1, JMJD1C, JUND, KLF9, LAPTM4B, LDLR, LRP10, LSS, MAMLD1, MAP1B, ME1, MGAT4B, MMP7, MPST, MSMO1, MT1F, MTHFD2, MTUS1, MXI1, MYO6, NFIL3, NIBAN1, NQO1, NRIP1, NUPR1,
OBSL1, PDLIM5, PELI2, PFKL, PGGHG, PHGDH, PHYH, PNKP, PPM1H, PRAME, PROM1, PSD3, PTER, PTP4A1, RBCK1, RRAGD, SARS1, SCD, SERPINA3, SIK1, SLC75A1, SLC7A1, SLC7A11, SNHG32, SOS2,
SOX9, SPATA20, SQLE, SQSTM1, SRC, SRPX, TBL1X, TM4SF1, TMEM97, TNFRSF10B, TNIP1, TXNRD1, UCHL1, USP6NL, VAT1, VLDLR, WDR45, WIPI1, YES1, ZFP36

Down-regulated or lower (149):
- OIP5 (Opa interacting protein 5)
- TMEM47 (transmembrane protein 47)
- TK1 (thymidine kinase 1)
- NLRP2 (NLR family pyrin domain containing 2)
- PODXL (podocalyxin like)
- UNG (uracil DNA glycosylase)
- MSH2 (mutS homolog 2)
- KIF11 (kinesin family member 11)
- CKS1B (CDC28 protein kinase regulatory subunit 1B)
- CA2 (carbonic anhydrase 2)
- PLK1 (polo like kinase 1)
- VRK1 (VRK serine/threonine kinase 1)
- BUB1 (BUB1 mitotic checkpoint serine/threonine kinase)
- IGL (immunoglobulin lambda locus)
- FCN1 (ficolin 1)
- SPP1 (secreted phosphoprotein 1)
- RFC3 (replication factor C subunit 3)
- EZH2 (enhancer of zeste 2 polycomb repressive complex 2 subunit)
- ADGRG2 (adhesion G protein-coupled receptor G2)
- CHEK2 (checkpoint kinase 2)
- SRSF7 (serine and arginine rich splicing factor 7)
- TUBB4B (tubulin beta 4B class IVb)
- EPHA4 (EPH receptor A4)
- RAD51AP1 (RAD51 associated protein 1)
- SMC2 (structural maintenance of chromosomes 2)
- SKP2 (S-phase kinase associated protein 2)
- OLFM1 (olfactomedin 1)
- TUBB3 (tubulin beta 3 class III)
- S100A8 (S100 calcium binding protein A8)
- TFDP1 (transcription factor Dp-1)
- TNC (tenascin C)
- H2AX (H2A.X variant histone)
- PRDX2 (peroxiredoxin 2)
- FOXM1 (forkhead box M1)
- COL5A1 (collagen type V alpha 1 chain)
- CMAHP (cytidine monophospho-N-acetylneuraminic acid hydroxylase, pseudogene)
- CXCL14 (C-X-C motif chemokine ligand 14)
- S100A4 (S100 calcium binding protein A4)
- RPA1 (replication protein A1)
- RFC5 (replication factor C subunit 5)
- RRM1 (ribonucleotide reductase catalytic subunit M1)
- PRC1 (protein regulator of cytokinesis 1)
- KIF20A (kinesin family member 20A)
- GGH (gamma-glutamyl hydrolase)
- GRWD1 (glutamate rich WD repeat containing 1)
- DTL (denticleless E3 ubiquitin protein ligase adapter)
- CD24 (CD24 molecule)
- ASF1B (anti-silencing function 1B histone chaperone)
- CDC20 (cell division cycle 20)
- BIRC5 (baculoviral IAP repeat containing 5)
- VCAN (versican)
- JCHAIN (joining chain of multimeric IgA and IgM)
- SERPINI1 (serpin family I member 1)
- RFC4 (replication factor C subunit 4)
- PCLAF (PCNA clamp associated factor)
- NRGN (neurogranin)
- CCNA2 (cyclin A2)
- FEN1 (flap structure-specific endonuclease 1)
- TAGLN (transgelin)
- CCND1 (cyclin D1)
- RNASEH2A (ribonuclease H2 subunit A)
- EIF4A3 (eukaryotic translation initiation factor 4A3)
- TPX2 (TPX2 microtubule nucleation factor)
- CDC6 (cell division cycle 6)
- CDC25A (cell division cycle 25A)
- TMPO (thymopoietin)
- DNMT3B (DNA methyltransferase 3 beta)
- GINS1 (GINS complex subunit 1)
- LMNB1 (lamin B1)
- CCNE1 (cyclin E1)
- MCM2 (minichromosome maintenance complex component 2)
- MPZL2 (myelin protein zero like 2)
- SHCBP1 (SHC binding and spindle associated 1)
- FABP5 (fatty acid binding protein 5)
- NEK2 (NIMA related kinase 2)
- LIN28A (lin-28 RNA binding posttranscriptional regulator A)
- CKS2 (CDC28 protein kinase regulatory subunit 2)
- TOP2A (DNA topoisomerase II alpha)
- MCM4 (minichromosome maintenance complex component 4)
- CDK1 (cyclin dependent kinase 1)
- CLIC3 (CLIC family member 3)
- UBE2C (ubiquitin conjugating enzyme E2 C)
- ID1 (inhibitor of DNA binding 1)
- MAFB (MAF bZIP transcription factor B)
- EED (embryonic ectoderm development)
- ZWINT (ZW10 interacting kinetochore protein)
- SMC4 (structural maintenance of chromosomes 4)
- PGK1 (phosphoglycerate kinase 1)
- MAL (mal, T cell differentiation protein (MAL blood group))
- PCSK1 (proprotein convertase subtilisin/kexin type 1)
- PPBP (pro-platelet basic protein)
- GINS2 (GINS complex subunit 2)
- TMEM158 (transmembrane protein 158)
- RAD51 (RAD51 recombinase)
- RGS4 (regulator of G protein signaling 4)
- PKIA (cAMP-dependent protein kinase inhibitor alpha)
- DUT (deoxyuridine triphosphatase)
- MKI67 (marker of proliferation Ki-67)
- POP4 (POP4 ribonuclease P/MRP subunit)
- SNRNP25 (small nuclear ribonucleoprotein U11/U12 subunit 25)
- CLC (Charcot-Leyden crystal galectin)
- MAD2L1 (mitotic arrest deficient 2 like 1)
- ENPP2 (ectonucleotide pyrophosphatase/phosphodiesterase 2)
- GAL (galanin and GMAP prepropeptide)
- MCM7 (minichromosome maintenance complex component 7)
- COL6A3 (collagen type VI alpha 3 chain)
- DLGAP5 (DLG associated protein 5)
- BRCA1 (BRCA1 DNA repair associated)
- MYBL2 (MYB proto-oncogene like 2)
- PRKCB (protein kinase C beta)
- THY1 (Thy-1 cell surface antigen)
- MCM3 (minichromosome maintenance complex component 3)
- CAV1 (caveolin 1)
- MCAM (melanoma cell adhesion molecule)
- CDCA4 (cell division cycle associated 4)
- SDC2 (syndecan 2)
- STMN1 (stathmin 1)
- MCM6 (minichromosome maintenance complex component 6)
- COL1A1 (collagen type I alpha 1 chain)
- HELLS (helicase, lymphoid specific)
- KIF14 (kinesin family member 14)
- LTF (lactotransferrin)
- MCM5 (minichromosome maintenance complex component 5)
- AQP1 (aquaporin 1 (Colton blood group))
- MSH6 (mutS homolog 6)
- COL1A2 (collagen type I alpha 2 chain)
- TRIP13 (thyroid hormone receptor interactor 13)
- DSCC1 (DNA replication and sister chromatid cohesion 1)
- PLA2G2A (phospholipase A2 group IIA)
- LYZ (lysozyme)
- COL3A1 (collagen type III alpha 1 chain)
- RAD23B (RAD23 nucleotide excision repair protein B)
- CD59 (CD59 molecule (CD59 blood group))
- SIVA1 (SIVA1 apoptosis inducing factor)
- GJA1 (gap junction protein alpha 1)
- TUBB (tubulin beta class I)
- SERPINA1 (serpin family A member 1)
- POLE2 (DNA polymerase epsilon 2, accessory subunit)
- ID3 (inhibitor of DNA binding 3)
- RRM2 (ribonucleotide reductase regulatory subunit M2)
- LIG1 (DNA ligase 1)
- NCAPG2 (non-SMC condensin II complex subunit G2)
- UGP2 (UDP-glucose pyrophosphorylase 2)
- MCM10 (minichromosome maintenance 10 replication initiation factor)
- ADD3 (adducin 3)
- ESPL1 (extra spindle pole bodies like 1, separase)
- PPP2R3C (protein phosphatase 2 regulatory subunit B''gamma)
- RPA2 (replication protein A2)
- ITM2A (integral membrane protein 2A)
